# Tolmetin_A-427

Organism: Homo sapiens
Source: Harmonizome dataset Tahoe Therapeutics Tahoe 100M Perturbation Atlas
Set type: drug perturbation
Association: gene-drug perturbation associations by differential expression of gene following drug perturbation
Measurement: gene expression by RNA-seq

Tolmetin perturbation in A-427 cell line (Tahoe Therapeutics)

Increased expression (100):
- HNRNPA2B1 (heterogeneous nuclear ribonucleoprotein A2/B1)
- AREG (amphiregulin)
- KDM3A (lysine demethylase 3A)
- HSP90AB1 (heat shock protein 90 alpha family class B member 1)
- HNRNPH1 (heterogeneous nuclear ribonucleoprotein H1)
- ERRFI1 (ERBB receptor feedback inhibitor 1)
- PDE4D (phosphodiesterase 4D)
- NPM1 (nucleophosmin 1)
- ITGB1 (integrin subunit beta 1)
- EIF1 (eukaryotic translation initiation factor 1)
- MYH9 (myosin heavy chain 9)
- RPL3 (ribosomal protein L3)
- HNRNPA1 (heterogeneous nuclear ribonucleoprotein A1)
- TPM3 (tropomyosin 3)
- PDGFC (platelet derived growth factor C)
- MYL6 (myosin light chain 6)
- CPOX (coproporphyrinogen oxidase)
- RPS2 (ribosomal protein S2)
- SRRM2 (serine/arginine repetitive matrix 2)
- HNRNPU (heterogeneous nuclear ribonucleoprotein U)
- EGLN1 (egl-9 family hypoxia inducible factor 1)
- DCBLD2 (discoidin, CUB and LCCL domain containing 2)
- BIRC2 (baculoviral IAP repeat containing 2)
- ASPH (aspartate beta-hydroxylase)
- NEK7 (NIMA related kinase 7)
- EIF4A2 (eukaryotic translation initiation factor 4A2)
- YEATS2 (YEATS domain containing 2)
- PNN (pinin, desmosome associated protein)
- TENM3 (teneurin transmembrane protein 3)
- TXNRD1 (thioredoxin reductase 1)
- XPO1 (exportin 1)
- NFE2L1 (NFE2 like bZIP transcription factor 1)
- ZNF217 (zinc finger protein 217)
- CPNE1 (copine 1)
- TNPO1 (transportin 1)
- APP (amyloid beta precursor protein)
- ANKRD36 (ankyrin repeat domain 36)
- SPTBN1 (spectrin beta, non-erythrocytic 1)
- AHNAK (AHNAK nucleoprotein)
- CRISPLD1 (cysteine rich secretory protein LCCL domain containing 1)
- SET (SET nuclear proto-oncogene)
- KLC1 (kinesin light chain 1)
- ANXA1 (annexin A1)
- EEF1A1 (eukaryotic translation elongation factor 1 alpha 1)
- SMYD3 (SET and MYND domain containing 3)
- EZR (ezrin)
- SYNCRIP (synaptotagmin binding cytoplasmic RNA interacting protein)
- MATR3 (matrin 3)
- RPS12 (ribosomal protein S12)
- HSPA8 (heat shock protein family A (Hsp70) member 8)
- RPS19 (ribosomal protein S19)
- DSPP (dentin sialophosphoprotein)
- THOC1 (THO complex subunit 1)
- ECT2 (epithelial cell transforming 2)
- XPOT (exportin for tRNA)
- MTAP (methylthioadenosine phosphorylase)
- STMN1 (stathmin 1)
- USP9X (ubiquitin specific peptidase 9 X-linked)
- NKTR (natural killer cell triggering receptor)
- MDM2 (MDM2 proto-oncogene)
- DSCAM (DS cell adhesion molecule)
- PDE4B (phosphodiesterase 4B)
- PNISR (PNN interacting serine and arginine rich protein)
- RPL4 (ribosomal protein L4)
- SLC38A2 (solute carrier family 38 member 2)
- DYNC1H1 (dynein cytoplasmic 1 heavy chain 1)
- PLEC (plectin)
- TM9SF3 (transmembrane 9 superfamily member 3)
- MIB1 (MIB E3 ubiquitin protein ligase 1)
- POLR2B (RNA polymerase II subunit B)
- NCKAP1 (NCK associated protein 1)
- PPP2R2A (protein phosphatase 2 regulatory subunit Balpha)
- CALM2 (calmodulin 2)
- NARS1 (asparaginyl-tRNA synthetase 1)
- RPS15A (ribosomal protein S15a)
- HNRNPR (heterogeneous nuclear ribonucleoprotein R)
- RASA2 (RAS p21 protein activator 2)
- YWHAG (tyrosine 3-monooxygenase/tryptophan 5-monooxygenase activation protein gamma)
- HSP90B1 (heat shock protein 90 beta family member 1)
- PTPN11 (protein tyrosine phosphatase non-receptor type 11)
- CTNNA1 (catenin alpha 1)
- G3BP1 (G3BP stress granule assembly factor 1)
- DNAJC5 (DnaJ heat shock protein family (Hsp40) member C5)
- GASK1B (golgi associated kinase 1B)
- PPP1R15A (protein phosphatase 1 regulatory subunit 15A)
- RPS27A (ribosomal protein S27a)
- AFDN (afadin, adherens junction formation factor)
- DDX5 (DEAD-box helicase 5)
- HNRNPH3 (heterogeneous nuclear ribonucleoprotein H3)
- RIMKLB (ribosomal modification protein rimK like family member B)
- MIER1 (MIER1 transcriptional regulator)
- FAR1 (fatty acyl-CoA reductase 1)
- CLTC (clathrin heavy chain)
- YME1L1 (YME1 like 1 ATPase)
- RPS6 (ribosomal protein S6)
- FEZ2 (fasciculation and elongation protein zeta 2)
- MED13L (mediator complex subunit 13L)
- MYL12A (myosin light chain 12A)
- STAT1 (signal transducer and activator of transcription 1)
- CCNL1 (cyclin L1)

Decreased expression (100):
- GAPDH (glyceraldehyde-3-phosphate dehydrogenase)
- VIM (vimentin)
- NLGN1 (neuroligin 1)
- SEMA3A (semaphorin 3A)
- SCD (stearoyl-CoA desaturase)
- RAB7A (RAB7A, member RAS oncogene family)
- HSP90AA1 (heat shock protein 90 alpha family class A member 1)
- HMGA2 (high mobility group AT-hook 2)
- EGR1 (early growth response 1)
- HMGA1 (high mobility group AT-hook 1)
- HSPB1 (heat shock protein family B (small) member 1)
- ATP5F1B (ATP synthase F1 subunit beta)
- ACTG1 (actin gamma 1)
- EHBP1 (EH domain binding protein 1)
- TUBA1B (tubulin alpha 1b)
- SLC7A11 (solute carrier family 7 member 11)
- ASH1L (ASH1 like histone lysine methyltransferase)
- ADIPOR2 (adiponectin receptor 2)
- FTL (ferritin light chain)
- POTEF (POTE ankyrin domain family member F)
- ZSWIM6 (zinc finger SWIM-type containing 6)
- ZNF804A (zinc finger protein 804A)
- LOC102724023 (glutamine amidotransferase class 1 domain containing 3B)
- PFN1 (profilin 1)
- INTS6 (integrator complex subunit 6)
- PHLDA1 (pleckstrin homology like domain family A member 1)
- S100A6 (S100 calcium binding protein A6)
- SEMA3C (semaphorin 3C)
- LDHA (lactate dehydrogenase A)
- CCND1 (cyclin D1)
- GNB1 (G protein subunit beta 1)
- SMURF2 (SMAD specific E3 ubiquitin protein ligase 2)
- CUBN (cubilin)
- TFPI (tissue factor pathway inhibitor)
- PITPNC1 (phosphatidylinositol transfer protein cytoplasmic 1)
- RHOA (ras homolog family member A)
- STARD4 (StAR related lipid transfer domain containing 4)
- REV3L (REV3 like, DNA directed polymerase zeta catalytic subunit)
- NHSL1 (NHS like 1)
- MSRB3 (methionine sulfoxide reductase B3)
- ARIH1 (ariadne RBR E3 ubiquitin protein ligase 1)
- DHX36 (DEAH-box helicase 36)
- FBXO11 (F-box protein 11)
- ERO1A (endoplasmic reticulum oxidoreductase 1 alpha)
- AFF4 (ALF transcription elongation factor 4)
- RASAL2 (RAS protein activator like 2)
- PTGES3 (prostaglandin E synthase 3)
- MMP12 (matrix metallopeptidase 12)
- LRRC23 (leucine rich repeat containing 23)
- PACS1 (phosphofurin acidic cluster sorting protein 1)
- CSMD3 (CUB and Sushi multiple domains 3)
- RAB1A (RAB1A, member RAS oncogene family)
- ZNF638 (zinc finger protein 638)
- PPDPF (pancreatic progenitor cell differentiation and proliferation factor)
- HERC4 (HECT and RLD domain containing E3 ubiquitin protein ligase 4)
- DKK1 (dickkopf Wnt signaling pathway inhibitor 1)
- LRRTM4 (leucine rich repeat transmembrane neuronal 4)
- RAB10 (RAB10, member RAS oncogene family)
- DTNA (dystrobrevin alpha)
- DIP2B (DIP2 acetate--CoA ligase B (putative))
- PCDH9 (protocadherin 9)
- PIK3R3 (phosphoinositide-3-kinase regulatory subunit 3)
- SYT1 (synaptotagmin 1)
- SRGAP1 (SLIT-ROBO Rho GTPase activating protein 1)
- TNRC6B (trinucleotide repeat containing adaptor 6B)
- ACTR2 (actin related protein 2)
- TAPBP (TAP binding protein)
- CCT4 (chaperonin containing TCP1 subunit 4)
- ANKRD17 (ankyrin repeat domain 17)
- MGAT4C (MGAT4 family member C)
- MAP1LC3B (microtubule associated protein 1 light chain 3 beta)
- NUP98 (nucleoporin 98 and 96 precursor)
- VDAC1 (voltage dependent anion channel 1)
- PCDH7 (protocadherin 7)
- TUBB (tubulin beta class I)
- GSK3B (glycogen synthase kinase 3 beta)
- ALDH1A1 (aldehyde dehydrogenase 1 family member A1)
- ANKS1B (ankyrin repeat and sterile alpha motif domain containing 1B)
- GNAS (GNAS complex locus)
- TSC22D2 (TSC22 domain family member 2)
- KPNB1 (karyopherin subunit beta 1)
- ARID4B (AT-rich interaction domain 4B)
- PHACTR4 (phosphatase and actin regulator 4)
- MBNL1 (muscleblind like splicing regulator 1)
- KDM2A (lysine demethylase 2A)
- DCAF7 (DDB1 and CUL4 associated factor 7)
- PCF11 (PCF11 cleavage and polyadenylation factor subunit)
- PEG10 (paternally expressed 10)
- NUFIP2 (nuclear FMR1 interacting protein 2)
- CUX1 (cut like homeobox 1)
- DDIT3 (DNA damage inducible transcript 3)
- JMJD1C (jumonji domain containing 1C)
- S100A10 (S100 calcium binding protein A10)
- UBE2B (ubiquitin conjugating enzyme E2 B)
- ERBIN (erbb2 interacting protein)
- HNRNPC (heterogeneous nuclear ribonucleoprotein C)
- TOP2A (DNA topoisomerase II alpha)
- RAB3GAP1 (RAB3 GTPase activating protein catalytic subunit 1)
- BCL6 (BCL6 transcription repressor)
- ZMYM4 (zinc finger MYM-type containing 4)
